Set: PAX9
Species: Homo sapiens
Database: Harmonizome dataset CM4AI KOLF21J CRISPRi Gene Perturbation Atlas
Description: paired box 9. This gene is a member of the paired box (PAX) family of transcription factors. Members of this gene family typically contain a paired box domain, an octapeptide, and a paired-type homeodomain. These genes play critical roles during fetal development and cancer growth. The specific function of the paired box 9 gene is unknown but it may involve development of stratified squamous epithelia as well as various organs and skeletal elements. [provided by RefSeq, Jul 2008] (NCBI Entrez Gene Database, 5083)
Set type: gene perturbation
Association: gene-gene perturbation associations by differential expression of gene A following perturbation of gene B
Measurement: gene expression by RNA-seq

Increased expression (235):
CLCA2, CFAP53, NMUR2, OR2A12, SCRT2, TMC3, CLEC14A, ADH6, CORO6, TAS2R19, CXCL16, CD79A, MISP, GNRH2, CALCA, WNT11, MTNR1B, KCNE1, PDE1B, OR5A1, CLCA1, TRPM5, GATA1, MAGEA10, HNF1A,
CYP3A43, TTC36, PNPLA1, NKPD1, PABPC1L2B, FOXB2, GALNT5, ARMC12, IRX1, CLEC2A, PSD2, S100G, UMODL1, CCIN, TDRD6, UCP1, UCP3, SH2D6, OR10A2, CEMP1, RIMBP2, OSGIN1, PPP3R2, OR52H1, INSM2,
CD163, ZFP57, ADRB2, OR52A5, SIGLECL1, ENTHD1, RAI2, PAX8, CD300A, USH1G, BIRC3, SLC22A11, WEE2, NTRK2, SIX1, TNIP3, ALPK2, HRH4, ADAD2, SSTR5, NYAP2, ASB12, XCL2, LILRB3, GFAP,
TYRP1, PI16, EIF4E1B, AGAP2, CPHXL, CHIT1, UTS2R, SAMD7, SAMD9, FSHR, CEACAM8, LRRK2, TEKT2, CFAP97D1, DUSP29, MPIG6B, CCN5, EVPLL, DRD2, GASK1B, NTN5, OR52P1, SYNGR4, EPCIP, SPEGNB,
WASL-DT, BTG4, ZNF837, ADAMTSL4-AS2, CPNE8-AS1, DEFB109B, KCNA2, SERPINB3, NKX6-1, DCN, RGS4, RGS8, HSD11B1, CTSS, PRSS33, CGB8, GABRR1, KRT15, TFF2, ACSL5, ASB9, TTR, OR13A1, ECM1, CSF3R,
PTGDR, DOK7, TSPAN1, MC5R, OR51M1, ARMCX5-GPRASP2, TBX10, FAM228A, ST6GALNAC1, AVPR1B, CPO, APLNR, TESPA1, HSD17B13, BTNL9, SMIM38, GUCY1A1, SULT2A1, CDH10, HTD2, AKR1B15, EIF2S3B, ERVW-1, SPATS1, GP1BB,
GIPC3, JAKMIP1, LACTB, ZC3H12C, POMGNT2, MIF, NTF4, CHL1, CACNA2D4, PEAR1, ATP8B4, RASGRF1, LCA5L, ICMT, GIP, TBC1D20, SGSM3, HMOX2, DHX15, IRF1, PPP1R36, CLK2, DCLRE1A, NADK, LGALS3BP,
ENTPD5, TSPYL1, FBXO16, UPF1, ARSA, F8A1, ZDHHC18, FBXO32, CALR3, TMEM43, GYS2, ZC3HC1, MTSS1, DNAH5, LDLRAP1, SF1, RBFA, PDLIM4, RAPSN, SPNS1, LY6G6C, CD19, S100A2, HSP90B1, CD48,
ANKRD34B, ALDH9A1, ZNF304, PISD, PLEKHB1, MTG1, NPAS3, RASGEF1B, PTPN2, TBC1D25, MAPK6, MPHOSPH9, SLC2A3, PCNX3, DAG1, LY75, GRAMD2B, C9orf72, DTX1, PRRG2, INO80, ANTKMT, TMEM35B, POLDIP2, VMA22,
COPA, CDH8, DTWD1, FASTKD3, FGF4, SP4, PRKAA1, PCDHB5, NMD3, GPBP1

Decreased expression (115):
MROH6 RASSF6 CCDC158 CDC42EP5 C5AR2 FNDC7 SHOX CHRFAM7A ECEL1 NIM1K HES4 SLC14A2 ADIRF FAM221B ASAH2 MYL7 LOC105378220 CD226 HBZ NPIPA7 TMEM156 CLCNKB PIK3R6 MUC5B AMIGO1
GPR12 BTC ITPRID1 CBLIF PNMA8B F10 MGAM CD27 TMEM196 TIMD4 ART1 RNF17 TSSK6 C9orf43 IZUMO1 DCDC2B KCNJ11 WAS MAFA R3HDM2 DCAF6 ZIC1 PPAT BCLAF3 MYLK3
AP3S2 LIPT2-AS1 MICALL2 WNT3 NR6A1 USP39 FKBP15 CCDC144A TAF15 RPS6KA3 HS3ST2 RAF1 XDH PLPPR3 SCUBE2 KLRD1 SRSF10 TMEM68 EIF2B4 APBB1IP P3H2 GZF1 GSTM2 C1QTNF12 STX12
WIZ PIK3CA CHMP7 ETNPPL BBS5 SULT1A2 CAPN6 LPAR4 H2BC13 GCNT7 CTRL LTAP1 PKHD1L1 AKAP10 MID2 BHLHA15 KIAA0232 CTNNAL1 MT1F COA5 PHIP RCAN2 RFC3 KLHL31 CLCN1
TSLIG3A LIX1 MEIS3 TTC7B MAGEH1 PAICS B3GAT3 XKR7 NXT1 IGSF11 CCSER2 CPE PPP1R3F MKRN1 RAD54L
